# PTPN4

Organism: Homo sapiens
Source: Harmonizome dataset LINCS L1000 CMAP CRISPR Knockout Consensus Signatures
Set type: gene perturbation
Association: gene-gene associations by differential expression of gene A following perturbation of gene B
Measurement: gene expression by L1000 assay

protein tyrosine phosphatase, non-receptor type 4 (megakaryocyte). The protein encoded by this gene is a member of the protein tyrosine phosphatase (PTP) family. PTPs are known to be signaling molecules that regulate a variety of cellular processes including cell growth, differentiation, mitotic cycle, and oncogenic transformation. This protein contains a C-terminal PTP domain and an N-terminal domain homologous to the band 4.1 superfamily of cytoskeletal-associated proteins. This PTP has been shown to interact with glutamate receptor delta 2 and epsilon subunits, and is thought to play a role in signalling downstream of the glutamate receptors through tyrosine dephosphorylation. [provided by RefSeq, Jul 2008] (NCBI Entrez Gene Database, 5775)

Increased expression (250):
XIC, S100A8, CSTA, S100A9, S100A7, CXCL8, ADM, TMEM45A, TNFAIP3, RGCC, LXN, FXYD3, CHP1, CAMK2N1, TFRC, LTF, EIF5A, IL1RN, ATF3, CA2, GJA1, ALOX5AP, CCL20, CYB5A, CA12,
IKBKE, PCNA, PLEK, LYZ, DNAJB9, PRKAR2B, HILPDA, KMO, BCL2A1, SRGN, PI3, H2AC6, BIRC3, SPRR3, MAP7, SLPI, IRF6, TIMM9, SNCAIP, LITAF, PIP, CITED2, RARRES1, CD83, SERPINB2,
FIS1, BCL11A, CALML3, VAMP8, PTP4A1, RASGRP1, COMMD3, APOC1, G0S2, HSPA6, MCM2, STK10, GCH1, TRIM16, KRT6A, GPX2, GOLT1B, CDC42, AKR1B10, NVL, CDH3, FA2H, DEFB4A, RGS10, DDIT3,
SERPINB4, FTH1, TRIM29, MAFF, CXCL1, GUCY2C, EHF, TUFT1, CST6, OPN3, MCL1, MPO, RAD23B, THBD, NXT1, DLD, GPRC5A, PTPN7, DCT, DUSP5, SRPRB, LCN2, SCD5, SNHG32, NMD3,
PRPS1, NDRG1, EVI2A, SPRR2B, KLF9, GDI2, COG5, KRT23, C1orf54, RIN2, MMP9, TCN1, TRIB2, CD3D, LYPD3, SOD2, ADA, SH3YL1, RHOB, NDUFB5, MMD, DEFB1, SLC29A3, CCNB1IP1, AP1S1,
RND3, CTSS, ITGB2, S100A12, SPRR1B, CALML5, HSD11B1, LCP2, PTBP3, ENSA, PIP5K1A, DNAJC7, WNT2, MRPL39, TPM4, CHMP4A, PLK1, S100A14, IVNS1ABP, IRF8, AMPD3, SERPINB3, BAMBI, COG7, NCALD,
TGM2, FOSB, NPIPB3, FBXO28, CD53, F12, CHI3L2, PEX7, PPP1R15A, CD177, ALDH3A1, TXNDC9, SERPINB8, CST7, TYROBP, THBS1, COX7A2L, MYCN, NMB, TCF7, LCP1, ITGAM, SCGB2A2, JARID2, SCARB2,
SERPINA3, FCGR3B, CD1A, GLTP, GZMA, PMAIP1, CD14, KRT19, HIRA, MYO1B, FOXC1, KRT10, RHCG, TSPAN31, EGLN3, SHTN1, OPHN1, KLK6, TAGLN2, RPP40, SLC4A1, PNO1, ARHGAP15, TSPAN1, HAL,
POLE2, SCEL, ESRP1, FCER1G, LOXL2, NID2, UBE2E1, MGAT4A, KRT17, CA14, MAGEH1, PYCARD, COG2, JUNB, LAMA4, AKAP9, INSM1, TSC22D1, SLC5A6, IFRD1, DUSP1, STEAP1, TMEM260, TENT5C, FYB1,
CFLAR, ABHD5, LRRC1, HCLS1, PPP2R3C, PGD, FABP5, KDM6A, FRS2, ATAD2B, RAB20, RCHY1, NAGK, DLEU1, SELL, CDC42SE1, DPH5, GREM1, TCIM, TARBP1, MMP12, RAB25, SLC2A3, DHRS3, ZNF451

Decreased expression (248):
RPS4Y1 EIF1AY PCP4 GNAS KDM5D CXCL14 AMDHD2 DDX3Y ABAT ZBTB16 NKX2-1 ACOT9 MET PTN FOLR1 SIRT3 MYBPC1 SFTPB HS2ST1 ANPEP ACTC1 KLHL41 TGFBR3 APLP2 NECTIN3
OLFM4 SELENOP CKM DCLK1 USP9Y IL17RB FHL1 ACTA1 DPY19L1 MYL2 TNNT1 GLS WT1 SORL1 LGR5 APOB COL14A1 SYNM ASS1 NID1 APOD IFI44L SFTPA2 SC5D TNNC1
APOA1 DEFA5 SPINK1 PAK1 CD320 TIMP1 ANK2 FABP1 NLGN4Y IGFBP2 NR2F1 OSBPL10 ENO3 MAGEA3 IFIT1 LMO3 OGN SLIT2 DES CYP1B1 SMAD7 LDOC1 ACE2 CLDN3 ADCY9
QPRT LPCAT1 MEF2C ZBTB18 TBL1X CDC20 BRD4 MAEA NHS ACSL5 TENT5A GRIA2 E2F2 CDK5R1 CHKB HERC5 IFI44 APOC3 ELN DDAH1 FARP1 MAST2 DMD MYL1 SUSD5
EML3 CLIC5 TRIO NFIB PPP2R2B LY6E LRIG1 SLC75A1 LGALS3 TNNI1 SLC37A4 PHYH MYH3 SRPX CTSZ ACAD8 PLEKHB1 RBM47 MYOT LGR4 ABCB6 TNNI2 ARG2 HEPH PID1
KCNB1 MYH11 TNFRSF1A MSLN ALB SPOCK1 HMGN3 HMGB1 MXRA7 AGPAT5 RNF128 FRZB PRUNE2 ZBED1 CSRP3 KCNJ16 CD99 CAMKK2 NPY1R FXYD1 ENPP1 CASP10 BCAT2 STUB1 ZNF91
AHDC1 TPM3 TRIP13 SMARCC2 MELK IL13RA2 COL4A3 AKAP7 CHD4 RAMP1 ZNF589 NT5DC2 WIPI2 ARHGAP6 CCN3 PNMA8A DRAM1 CPE ACTN4 INSR SCRIB COX8A KANK2 PDPK1 MSX1
AKAP1 PDGFC PDE2A BRINP1 SLN NACC2 MYH2 CA3 ANKRD11 S100A4 CIT NFIC FAM169A LGALS1 TTTY15 PDZK1 PSD3 SLC38A1 IVD COQ8A PRDX1 SEC62 TMEM158 BRD3OS CKMT2
THOC6 LAMP1 KANK1 S100A6 IRAK1 GSDME RYR1 OXTR NCOA2 RBPMS CAMK1 IGF1 BIN1 GPD1L ABCB1 HMGB3 PCDH9 SUB1 PLCE1 ATP1B3 CBS RAP2A EIF5B NPTX1 AMPH
PSMD2 RASA4 KRAS NMU CAMK2G SLCO3A1 APOM STK25 PPP3CA PLD3 PBLD SRSF11 GNA11 CDK2AP1 TNNC2 LGSN PCOLCE2 INPPL1 NAP1L3 FAM50A FAM120A CADM1 SLC2A2

Link: https://ncbi.nlm.nih.gov/gene/5775
